Organism: Homo sapiens
Source: Harmonizome dataset Tahoe Therapeutics Tahoe 100M Perturbation Atlas
Set type: drug perturbation
Association: gene-drug perturbation associations by differential expression of gene following drug perturbation
Measurement: gene expression by RNA-seq

Increased expression (100):
- FN1 (fibronectin 1)
- SERPINE1 (serpin family E member 1)
- VEGFA (vascular endothelial growth factor A)
- MT2A (metallothionein 2A)
- SPARC (secreted protein acidic and cysteine rich)
- TMSB10 (thymosin beta 10)
- PABPC1 (poly(A) binding protein cytoplasmic 1)
- HLA-A (major histocompatibility complex, class I, A)
- BNIP3L (BCL2 interacting protein 3 like)
- HSP90AB1 (heat shock protein 90 alpha family class B member 1)
- WWTR1 (WW domain containing transcription regulator 1)
- EDIL3 (EGF like and discoidin domains 3)
- LDHA (lactate dehydrogenase A)
- MBNL1 (muscleblind like splicing regulator 1)
- P4HB (prolyl 4-hydroxylase subunit beta)
- HSP90AA1 (heat shock protein 90 alpha family class A member 1)
- B2M (beta-2-microglobulin)
- MAP1B (microtubule associated protein 1B)
- RPL23 (ribosomal protein L23)
- CD44 (CD44 molecule (IN blood group))
- LGALS1 (galectin 1)
- COL6A3 (collagen type VI alpha 3 chain)
- HMGA2 (high mobility group AT-hook 2)
- RPS19 (ribosomal protein S19)
- MSN (moesin)
- TAGLN2 (transgelin 2)
- KMT2E (lysine methyltransferase 2E (inactive))
- COL4A1 (collagen type IV alpha 1 chain)
- ENO1 (enolase 1)
- DPYSL3 (dihydropyrimidinase like 3)
- ALCAM (activated leukocyte cell adhesion molecule)
- SON (SON DNA and RNA binding protein)
- CALM1 (calmodulin 1)
- ITGA5 (integrin subunit alpha 5)
- HDAC9 (histone deacetylase 9)
- POSTN (periostin)
- ITGA2 (integrin subunit alpha 2)
- SPOCK1 (SPARC (osteonectin), cwcv and kazal like domains proteoglycan 1)
- SQLE (squalene epoxidase)
- CYB5R3 (cytochrome b5 reductase 3)
- IGFBP7 (insulin like growth factor binding protein 7)
- TIMP1 (TIMP metallopeptidase inhibitor 1)
- ADAM17 (ADAM metallopeptidase domain 17)
- SH3BGRL3 (SH3 domain binding glutamate rich protein like 3)
- PDLIM5 (PDZ and LIM domain 5)
- PKM (pyruvate kinase M1/2)
- EEF2 (eukaryotic translation elongation factor 2)
- PDIA6 (protein disulfide isomerase family A member 6)
- EIF4G2 (eukaryotic translation initiation factor 4 gamma 2)
- BBX (BBX high mobility group box domain containing)
- EGR1 (early growth response 1)
- HIVEP2 (HIVEP zinc finger 2)
- PCBP2 (poly(rC) binding protein 2)
- MRPS6 (mitochondrial ribosomal protein S6)
- DSTN (destrin, actin depolymerizing factor)
- ZBTB38 (zinc finger and BTB domain containing 38)
- HMGA1 (high mobility group AT-hook 1)
- STAT1 (signal transducer and activator of transcription 1)
- RPS6 (ribosomal protein S6)
- RPL18 (ribosomal protein L18)
- YWHAZ (tyrosine 3-monooxygenase/tryptophan 5-monooxygenase activation protein zeta)
- SLC4A7 (solute carrier family 4 member 7)
- ZCCHC7 (zinc finger CCHC-type containing 7)
- GARS1 (glycyl-tRNA synthetase 1)
- PRRC2C (proline rich coiled-coil 2C)
- CDH2 (cadherin 2)
- ATP13A3 (ATPase 13A3)
- PPP3CA (protein phosphatase 3 catalytic subunit alpha)
- CTNNA1 (catenin alpha 1)
- PFN1 (profilin 1)
- RPL12 (ribosomal protein L12)
- TPI1 (triosephosphate isomerase 1)
- ARHGAP29 (Rho GTPase activating protein 29)
- RASA2 (RAS p21 protein activator 2)
- ANKRD12 (ankyrin repeat domain 12)
- ZSWIM6 (zinc finger SWIM-type containing 6)
- SMAD3 (SMAD family member 3)
- TRAM1 (translocation associated membrane protein 1)
- VMP1 (vacuole membrane protein 1)
- UACA (uveal autoantigen with coiled-coil domains and ankyrin repeats)
- MAP4K4 (mitogen-activated protein kinase kinase kinase kinase 4)
- LOX (lysyl oxidase)
- SPAG9 (sperm associated antigen 9)
- NAV2 (neuron navigator 2)
- AXL (AXL receptor tyrosine kinase)
- PSME4 (proteasome activator subunit 4)
- ATP2B4 (ATPase plasma membrane Ca2+ transporting 4)
- TFPI (tissue factor pathway inhibitor)
- PGM3 (phosphoglucomutase 3)
- FTL (ferritin light chain)
- RPL7 (ribosomal protein L7)
- ATP2B1 (ATPase plasma membrane Ca2+ transporting 1)
- PICALM (phosphatidylinositol binding clathrin assembly protein)
- KPNA4 (karyopherin subunit alpha 4)
- SCARB2 (scavenger receptor class B member 2)
- PPFIBP1 (PPFIB scaffold protein 1)
- ANKRD17 (ankyrin repeat domain 17)
- HSPD1 (heat shock protein family D (Hsp60) member 1)
- RBM25 (RNA binding motif protein 25)
- UBR5 (ubiquitin protein ligase E3 component n-recognin 5)

Decreased expression (100):
- COL1A1 (collagen type I alpha 1 chain)
- CXCL8 (C-X-C motif chemokine ligand 8)
- IER3 (immediate early response 3)
- COL1A2 (collagen type I alpha 2 chain)
- TIMP3 (TIMP metallopeptidase inhibitor 3)
- IGFBP3 (insulin like growth factor binding protein 3)
- COL5A1 (collagen type V alpha 1 chain)
- HSP90B1 (heat shock protein 90 beta family member 1)
- HSPA5 (heat shock protein family A (Hsp70) member 5)
- CDH13 (cadherin 13)
- TPM4 (tropomyosin 4)
- F3 (coagulation factor III, tissue factor)
- TPT1 (tumor protein, translationally-controlled 1)
- COL6A2 (collagen type VI alpha 2 chain)
- VIM (vimentin)
- CADM1 (cell adhesion molecule 1)
- ACTG1 (actin gamma 1)
- TGFBI (transforming growth factor beta induced)
- TMEM158 (transmembrane protein 158)
- DPYD (dihydropyrimidine dehydrogenase)
- SEMA5A (semaphorin 5A)
- CAVIN1 (caveolae associated protein 1)
- LOXL2 (lysyl oxidase like 2)
- P4HA2 (prolyl 4-hydroxylase subunit alpha 2)
- JARID2 (jumonji and AT-rich interaction domain containing 2)
- IL6 (interleukin 6)
- PFKFB4 (6-phosphofructo-2-kinase/fructose-2,6-biphosphatase 4)
- DOCK5 (dedicator of cytokinesis 5)
- ZMYND8 (zinc finger MYND-type containing 8)
- CLMP (CXADR like cell adhesion molecule)
- ABI3BP (ABI family member 3 binding protein)
- ADAMTS6 (ADAM metallopeptidase with thrombospondin type 1 motif 6)
- SUPT3H (SPT3 homolog, SAGA and STAGA complex component)
- MTDH (metadherin)
- RUNX1 (RUNX family transcription factor 1)
- GNAS (GNAS complex locus)
- COL7A1 (collagen type VII alpha 1 chain)
- AGAP1 (ArfGAP with GTPase domain, ankyrin repeat and PH domain 1)
- HLA-B (major histocompatibility complex, class I, B)
- KPNB1 (karyopherin subunit beta 1)
- TRPS1 (transcriptional repressor GATA binding 1)
- NKAIN3 (sodium/potassium transporting ATPase interacting 3)
- ABCA1 (ATP binding cassette subfamily A member 1)
- CCDC91 (coiled-coil domain containing 91)
- CALU (calumenin)
- ITPR1 (inositol 1,4,5-trisphosphate receptor type 1)
- SLC24A3 (solute carrier family 24 member 3)
- RNF168 (ring finger protein 168)
- CALD1 (caldesmon 1)
- NPEPPS (aminopeptidase puromycin sensitive)
- RPS8 (ribosomal protein S8)
- FBN1 (fibrillin 1)
- YEATS2 (YEATS domain containing 2)
- ZFHX3 (zinc finger homeobox 3)
- LIMS1 (LIM zinc finger domain containing 1)
- ARL4C (ARF like GTPase 4C)
- RPL35A (ribosomal protein L35a)
- RLF (RLF zinc finger)
- AHNAK (AHNAK nucleoprotein)
- PTGS2 (prostaglandin-endoperoxide synthase 2)
- UBC (ubiquitin C)
- SERPINE2 (serpin family E member 2)
- RPL38 (ribosomal protein L38)
- ADM (adrenomedullin)
- UGDH (UDP-glucose 6-dehydrogenase)
- SORBS2 (sorbin and SH3 domain containing 2)
- BTG1 (BTG anti-proliferation factor 1)
- VDAC1 (voltage dependent anion channel 1)
- ARHGAP35 (Rho GTPase activating protein 35)
- HLA-E (major histocompatibility complex, class I, E)
- S100A10 (S100 calcium binding protein A10)
- RABGEF1 (RAB guanine nucleotide exchange factor 1)
- CTSB (cathepsin B)
- BNC2 (basonuclin zinc finger protein 2)
- TBC1D22A (TBC1 domain family member 22A)
- S100A6 (S100 calcium binding protein A6)
- CUX1 (cut like homeobox 1)
- ZFPM2 (zinc finger protein, FOG family member 2)
- AFF3 (ALF transcription elongation factor 3)
- KDM4B (lysine demethylase 4B)
- REV3L (REV3 like, DNA directed polymerase zeta catalytic subunit)
- GTF2IRD1 (GTF2I repeat domain containing 1)
- ARFGAP3 (ARF GTPase activating protein 3)
- ITPR2 (inositol 1,4,5-trisphosphate receptor type 2)
- TCF25 (TCF25 ribosome quality control complex subunit)
- FKBP10 (FKBP prolyl isomerase 10)
- MMP3 (matrix metallopeptidase 3)
- HSPA9 (heat shock protein family A (Hsp70) member 9)
- MAML2 (mastermind like transcriptional coactivator 2)
- LPP (LIM domain containing preferred translocation partner in lipoma)
- PDE10A (phosphodiesterase 10A)
- ANKLE2 (ankyrin repeat and LEM domain containing 2)
- MTSS1 (MTSS I-BAR domain containing 1)
- LRRFIP1 (LRR binding FLII interacting protein 1)
- PJA2 (praja ring finger ubiquitin ligase 2)
- SLC25A36 (solute carrier family 25 member 36)
- ADAM12 (ADAM metallopeptidase domain 12)
- SAFB2 (scaffold attachment factor B2)
- STC1 (stanniocalcin 1)
- FGFR1 (fibroblast growth factor receptor 1)

Gene set: 18β-Glycyrrhetinic acid_HS-578T
18β-Glycyrrhetinic acid perturbation in HS-578T cell line (Tahoe Therapeutics)
